CPC006 SKM1 6H-menadione-10.0
Homo sapiens, Enrichr library LINCS L1000 Chem Pert

Set type: genes differentially expressed after treatment with a drug or compound
Resource: https://clue.io/

Up-regulated or higher (99):
AASS, ABR, ADH5, AKAP13, APOBEC3G, BCL7C, BID, BRD3OS, C11orf71, CALU, CARMIL1, CCDC59, CCND2, CD44, CEP104, CLCNKB, COPZ1, DKFZP434A062, DLEC1, DNMT1, DTL, DTX2, DYNC1LI2, EDA2R, EI24,
EIF1AX, EPS8, ERBB3, FBXO7, FSD1, GABBR2, GCLC, GNL2, GPD2, GTF2E2, GUF1, HACL2, HOMER2, HTR5A, HUS1, ID3, IFT122, IL16, IMPG1, INTS9, IPO7, ITPK1, ITPR1, KCNJ1, KCNK5,
KCNMA1, KIAA0894, KLHL20, MAP2K2, MARS1, MEAK7, MEIS3P1, MLEC, MPZL1, MT1G, MTMR7, NBR1, NCR3, NOS3, NOX4, NPBWR2, NR4A3, NUDT9, OLFML2B, P2RY2, PCGF2, PDE4DIP, PHKA1, PIGH, PKLR,
PMP22, PRCP, PTK2B, REEP4, SFRP1, SLC19A4P, SMYD3, SORBS3, TAF1A, TBC1D1, TCP10L, TFAP2A, TIPARP, TM9SF2, TOX4, UBE3C, VPS26C, ZKSCAN4, ZNF362, ZSCAN5A, ZSWIM1, ZWINT, ZXDB, ZXDC

Down-regulated or lower (115):
ABCD1 ACAP1 ACOT9 ACVRL1 ADA ADAMTS2 ADAMTSL3 ADH7 ADO AGK AGL AIF1 AK2 ALDOA ANG ASMT ATF6 ATG12 ATP11B ATP2C1 ATXN3L ATXN7L1 B4GALT1 BAHD1 BCAT1
BCL2 BIRC2 C6orf47 CACNB1 CALU CD24 CD3G CD55 CDC42 CDK1 CEP83 CLEC1B CLN5 COG4 COG7 COL11A1 COL1A1 COMT CPNE1 CREBBP CYBB CYLD CYP19A1 CYP2A7 CYRIA
DACH1 DAPK3 DENND3 DEPDC5 DNAJB1 DNAJB4 DNM1 DOT1L EEF1A1 EML3 EPHA3 ERAP1 ETS2 EXOC7 EYA1 F2RL1 FAM111A FAM114A2 FAM13A FAM149A FAT4 FERMT2 FOXG1 FPR3 FSCN1
GBE1 GPER1 HADHB HGFAC HGSNAT HSD17B12 KAT6A KCNS3 METRN NNT NPEPL1 NR1I2 NTRK2 PAX8 PDS5B PGAP4 PGRMC1 PIK3C3 PPARG PSMD2 PTK2 QTGAL RAB21 RHOV RLBP1
RRN3 RXYLT1 SEC61A2 SERPINA6 SLC35F6 SNTB2 SQSTM1 STX4 TBC1D31 TBP TFDP1 TLR4 TMCO1 TPM1 WASHC5
